Organism: Homo sapiens
Source: Harmonizome dataset Tahoe Therapeutics Tahoe 100M Perturbation Atlas
Set type: drug perturbation
Association: gene-drug perturbation associations by differential expression of gene following drug perturbation
Measurement: gene expression by RNA-seq

Increased expression (100):
FTH1, PTMA, TMSB4X, TMSB10, EEF2, ACTG1, CALR, PLEKHA4, MKI67, RAI1, CENPF, HSP90B1, HSP90AA1, SRRM2, RPL7A, RPL23, CAPRIN2, EZR, GPRC5A, HSPA9, NPM1, DNAJC5, YBX1, AHNAK, MYH9,
EIF3A, P4HB, MT2A, LOXL2, PABPC1, TOP2A, POLR2A, ITPR3, ENO2, IGFBP6, ANKRD12, RBM25, RPL3, SMAD3, DDIT4, GARS1, ANP32B, SUPT5H, FNIP1, NCAPD2, SYNCRIP, YEATS2, HOOK2, EEF1G, EIF4H,
TPR, HSPA8, RPL12, ANKRD11, TNFRSF6B, ZNF160, SLK, SF3A1, P4HA1, PCDH1, RPL19, PNN, TPM3, NUCKS1, HNRNPUL1, MBNL2, SET, FOSL1, PLEC, PPFIA4, RPL4, PPP1R15A, VEGFA, GNPDA1, WSB1,
EHBP1L1, PGK1, RPN1, HDGF, ADM, HNRNPUL2, CNBP, SPAG9, RPS19, SERPINA3, TAF15, GCNT2, SEC23A, CEP250, EEF1A1, SUPT6H, SREK1, ERC1, CKAP5, PRRC2C, YWHAZ, ITGB4, EPHA2, PLAU, THRAP3

Decreased expression (100):
- TP63 (tumor protein p63)
- PSD3 (pleckstrin and Sec7 domain containing 3)
- TPT1 (tumor protein, translationally-controlled 1)
- TXNRD1 (thioredoxin reductase 1)
- HSPA5 (heat shock protein family A (Hsp70) member 5)
- CD44 (CD44 molecule (IN blood group))
- SMURF2 (SMAD specific E3 ubiquitin protein ligase 2)
- TM4SF1 (transmembrane 4 L six family member 1)
- SCD (stearoyl-CoA desaturase)
- NFAT5 (nuclear factor of activated T cells 5)
- IMMP2L (inner mitochondrial membrane peptidase subunit 2)
- GCLM (glutamate-cysteine ligase modifier subunit)
- ASAP1 (ArfGAP with SH3 domain, ankyrin repeat and PH domain 1)
- MT1X (metallothionein 1X)
- PHLDA1 (pleckstrin homology like domain family A member 1)
- SEMA3A (semaphorin 3A)
- RPL35A (ribosomal protein L35a)
- CADM2 (cell adhesion molecule 2)
- RPS24 (ribosomal protein S24)
- PARP14 (poly(ADP-ribose) polymerase family member 14)
- DST (dystonin)
- RPL36A (ribosomal protein L36a)
- UAP1 (UDP-N-acetylglucosamine pyrophosphorylase 1)
- RPS13 (ribosomal protein S13)
- RPL37 (ribosomal protein L37)
- RPLP2 (ribosomal protein lateral stalk subunit P2)
- HLA-B (major histocompatibility complex, class I, B)
- RPL34 (ribosomal protein L34)
- SRGAP1 (SLIT-ROBO Rho GTPase activating protein 1)
- CXCL8 (C-X-C motif chemokine ligand 8)
- SP100 (SP100 nuclear body protein)
- EHBP1 (EH domain binding protein 1)
- SEMA3C (semaphorin 3C)
- IFIH1 (interferon induced with helicase C domain 1)
- RPS25 (ribosomal protein S25)
- TFPI (tissue factor pathway inhibitor)
- DPYD (dihydropyrimidine dehydrogenase)
- RPS12 (ribosomal protein S12)
- EGR1 (early growth response 1)
- ARHGAP29 (Rho GTPase activating protein 29)
- ZSWIM6 (zinc finger SWIM-type containing 6)
- RPLP0 (ribosomal protein lateral stalk subunit P0)
- RPS6 (ribosomal protein S6)
- SGK1 (serum/glucocorticoid regulated kinase 1)
- RPLP1 (ribosomal protein lateral stalk subunit P1)
- RPL31 (ribosomal protein L31)
- TSC22D2 (TSC22 domain family member 2)
- IFIT3 (interferon induced protein with tetratricopeptide repeats 3)
- WARS1 (tryptophanyl-tRNA synthetase 1)
- RPS8 (ribosomal protein S8)
- SERPINE1 (serpin family E member 1)
- NPAS2 (neuronal PAS domain protein 2)
- ZDHHC14 (zDHHC palmitoyltransferase 14)
- NAP1L1 (nucleosome assembly protein 1 like 1)
- SLC38A1 (solute carrier family 38 member 1)
- BICD1 (BICD cargo adaptor 1)
- RPS23 (ribosomal protein S23)
- IPO7 (importin 7)
- FBXO11 (F-box protein 11)
- SLC4A7 (solute carrier family 4 member 7)
- RPL38 (ribosomal protein L38)
- THSD4 (thrombospondin type 1 domain containing 4)
- CFAP299 (cilia and flagella associated protein 299)
- RPL27A (ribosomal protein L27a)
- JMJD1C (jumonji domain containing 1C)
- ZFP36L1 (ZFP36 like 1 zinc finger CCCH-type)
- CLIP1 (CAP-Gly domain containing linker protein 1)
- CSMD3 (CUB and Sushi multiple domains 3)
- IFIT2 (interferon induced protein with tetratricopeptide repeats 2)
- IFI6 (interferon alpha inducible protein 6)
- ZEB1 (zinc finger E-box binding homeobox 1)
- RIGI (RNA sensor RIG-I)
- NEK10 (NIMA related kinase 10)
- LOC102724023 (glutamine amidotransferase class 1 domain containing 3B)
- RPS6KA3 (ribosomal protein S6 kinase A3)
- SLC25A36 (solute carrier family 25 member 36)
- MT1E (metallothionein 1E)
- ATP1B3 (ATPase Na+/K+ transporting subunit beta 3)
- MAP1LC3B (microtubule associated protein 1 light chain 3 beta)
- PLSCR1 (phospholipid scramblase 1)
- TAX1BP1 (Tax1 binding protein 1)
- ZBTB20 (zinc finger and BTB domain containing 20)
- INTS6 (integrator complex subunit 6)
- EIF4G3 (eukaryotic translation initiation factor 4 gamma 3)
- VDAC1 (voltage dependent anion channel 1)
- ARHGAP5 (Rho GTPase activating protein 5)
- SDCCAG8 (SHH signaling and ciliogenesis regulator SDCCAG8)
- PYGL (glycogen phosphorylase L)
- EIF2AK2 (eukaryotic translation initiation factor 2 alpha kinase 2)
- USP34 (ubiquitin specific peptidase 34)
- RPS27A (ribosomal protein S27a)
- EREG (epiregulin)
- CFLAR (CASP8 and FADD like apoptosis regulator)
- TSC22D1 (TSC22 domain family member 1)
- IARS1 (isoleucyl-tRNA synthetase 1)
- IL1RAPL1 (interleukin 1 receptor accessory protein like 1)
- FER (FER tyrosine kinase)
- RPS27 (ribosomal protein S27)
- TGM2 (transglutaminase 2)
- NF1 (neurofibromin 1)

Gene list: Mebendazole_MIA PaCa-2
Mebendazole perturbation in MIA PaCa-2 cell line (Tahoe Therapeutics)
